Set: GSE135030 3 V 2 FLUDARABINE HUMAN
Species: Homo sapiens
Database: Enrichr library RummaGEO DrugPerturbations 2025
Study: GSE135030
Set type: genes differentially expressed after treatment with a drug or compound
Resource: https://rummageo.com/

Up-regulated or higher (621):
PCSK7, SLC44A5, ALDH2, MEGF8, PI4KA, COL1A1, FUS, NLRP2, DMD, UGGT1, TMCC3, TP53BP1, CSTPP1, CYBC1, PFKL, CACNA1E, LY86, HSH2D, EWSR1, ABHD15, EHD3, DNAJA1, ANKHD1-EIF4EBP3, SNF8, CD19,
ISG15, PFAS, CASD1, PEPD, AP2A2, RFTN1, ANXA2, IPCEF1, CAPN2, NIBAN1, FPGS, TNRC6C, UXT, PSME3, TBC1D9B, CBX5, IGSF3, TBC1D2B, MYH9, BHLHE22, RBM8A, MYBBP1A, TIMMDC1, SMIM14, WDR1,
CNDP2, HNRNPK, ITGA1, MAP3K5, TAF2, USP5, PAN3, TMEM119, RASGRP3, CMTR1, CD86, RUNX3, IKZF1, GPD2, HDAC1, LZIC, CLVS1, LAP3, SRSF1, PNPT1, PDE7A, SORT1, PTPN18, BLVRA, MARS1,
ABCD2, ANAPC2, GBP6, DPP3, UTP20, UHRF1, SOS1, FBXO10, DHX58, GHR, TBCK, PRRC2A, DOCK10, TMEM165, ZNF217, PRDX5, TBC1D30, SIPA1L1, SYK, ARHGAP26, MX2, RUVBL1, NCOA1, ADGRG5, KDM4A,
CDC16, TXLNA, LRRK2, MAX, ZNF737, UBD, SMARCA2, PARP14, ROBO1, BMP2K, KCNQ5, MOV10, SPCS3, EMC1, RASSF4, ZBED1, CTSH, PSME2, FOXP2, MPHOSPH8, IDH1, ALDH16A1, TRAF3, PIK3CG, RBM47,
PXDNL, SPIN3, PPP1R10, DDR2, MGLL, EIF4G2, PTGIR, ZNF638, IRAK3, DHX9, JRK, ZFYVE26, OAS3, NCLN, PLEKHG6, INPP5D, AP1G2, WARS1, HSPA8, TCF7, PSD4, ZNF37A, EML4, HCK, CD84,
IRF9, U2AF2, NRG2, UGT2B17, PMEPA1, EHBP1L1, UBTF, SLC4A2, MX1, KSR1, TASOR, IL1R1, ADAM19, TMEM250, EIF2AK2, AGPAT5, UBA5, ADAR, TAOK2, ABCA6, OXTR, MYRF, VAPB, ZFP41, ACOD1,
FOCAD, OPA3, SLCO2B1, NAPSA, ATP8A1, CFLAR, TRPC4AP, PFN1, TRIM55, DENND2D, MICAL3, POLR3H, PPHLN1, PEBP1, U2SURP, PARVG, MARCKSL1, ARSD, AP3M1, MS4A1, H2AZ2, IFNAR1, LARP4, PROC, CYBB,
PRMT2IP, RBM3, DHFR, PPP1CA, VPS72, IL18R1, SERPINA2, DMXL2, DENND3, EMC10, YWHAB, IRF4, ROBO2, SLC7A8, FAABTP, CADPS2, SCARB2, TPP2, OGDH, MCCC1, CUL4A, LRRC8C, TRIM44, ARHGAP30, CASP2,
BZW1, MBNL3, ARHGAP17, CYREN, BLTP2, CFAP410, VPS39, STAT2, TFDP2, DDX46, OR2V1, ACADSB, SLC25A46, NSUN2, BCAT1, PAQR8, LYPLA2, IARS1, TDRD7, TBC1D4, SNX29, HLF, SLC1A4, ANAPC5, RXRA,
ZNF608, PBRM1, ANGEL2, NAV2, MAPKAP1, PPP1R16B, IFIH1, GIMAP6, MCM7, TLN1, TBCD, XRCC5, TAC4, EIF5AL1, STAT1, VRK2, STAT6, DOCK2, PHGDH, SREK1, SHFL, DLGAP1, SLTM, POTEF, RIMBP2,
FRK, CRLF2, KCTD20, OR2I1, FKBP5, MAT2A, NCF2, DHCR24, OTOGL, MCM3, FAM120A, SULF2, SLC35A4, PANK3, BCL2L1, GLDC, GLYR1, HNRNPA2B1, PRMT1, PRKCB, SLC25A37, POGLUT1, AGPAT3, SMARCA5, CELF2,
ACO2, PPP4R3B, ORAI2, HNRNPM, LOC102724428, RB1, SRPK1, TRIM13, MOCS1, CLN3, NME1, TNIP3, SLC6A4, BST2, ATP6V0D1, PRKG1, RPE, INSIG1, ARHGAP35, PYGB, TLR10, SMAD3, SETX, DBNL, NOL4L,
ATP2A3, PDGFRA, AP3B1, SLC2A5, SAMD9, MEOX1, CYB561A3, PIP5K1C, ARPC2, IFIT1, DENND4A, PPIL2, ZNF804A, WASHC5, HECW2, HSPH1, NOTCH2NLB, PREPL, HEATR1, PARP10, ANXA4, ARPC4-TTLL3, SAXO6, NEK4, PARP9,
ARRB1, CABIN1, VPS41, TTPAL, ARID1B, INTS9, ADAM23, USP40, MAB21L3, TBCB, SNX11, WNT5B, PTP4A2, NREP, ZC3H14, SLC35E2B, SPG11, DDX60, MCOLN2, TRAK2, LPCAT1, SHKBP1, TTF2, DGLUCY, ATP11C,
DNAJC13, RIPK3, NT5E, TRIM22, MAN2B2, EPHA4, IKBKB, SMC5, ACAD9, ZDHHC14, RSU1, MOB1A, ZNF594, FCRLA, KIAA1549L, NCOA3, IL21R, ANXA6, ARHGEF11, ZNF546, SLC7A11, CBX6, AP2M1, ATP13A1, CEND1,
SMARCC2, PPAN-P2RY11, ZNF780B, SIGLEC10, IFIT2, DTX3L, DNAJC10, MALT1, SCFD2, RPS6KA3, CAMK1D, ZBTB38, RAB36, LETM1, NEDD9, IDE, ACSL1, BLK, CAP1, IL1R2, GAK, USP18, MYO5A, LSP1, FBN2,
SNAP23, IFI44L, SLC38A10, POU2F3, PMP22, ZC3H4, HNRNPD, ACTR3, MFSD1, ARHGAP9, STX7, TYK2, CLDN16, SLC39A11, GALNT15, NELFCD, FSD1L, SEPTIN1, RBBP4, USP8, NCAPG, KCNA3, ZNF490, ZNF480, PCNT,
MAPK1, TRAF1, AHSA1, RBMS3, NCALD, IFI35, AP1B1, IL27RA, VPS4B, PSMB9, PLAC8, PEA15, CTSZ, EXOC7, TMEM131L, ZMIZ2, PDCD6IP, VMA21, STK36, CASK, EML3, SAMD9L, SGPL1, FLNB, TRANK1,
TSC2, HSD17B10, HCFC1, RALGAPB, SAMHD1, IFIT3, CD83, ELL2, TRIM14, SLFN5, IKZF3, CARMIL1, SEMA4A, CPLANE1, MYD88, TOX4, FSCN1, SCO2, BMF, FGD2, CLIC2, CYFIP2, FMNL3, RNF34, GNA12,
IRF2BP2, SYNE1, SSTR2, MCM5, RAPGEF1, ABCC1, DHX37, LRSAM1, UNC93B1, FLNA, PIEZO2, NFKB1, GTF2I, AJAP1, HCLS1, AMPD3, SHROOM3, PKM, SLC9A9, FBXL17, CREB3L1, ZNF189, MEF2C, SEPTIN2, STAM2,
SSH1, NTRK2, NECAP2, L3MBTL2, DLG1, MLLT6, CHKA, NPL, RCSD1, CCDC88B, ZMYM4, AIM2, PTPN1, TUG1, TRIM25, DOCK8, MAPK1IP1L, ARHGAP45, LRCH3, TP63, WDFY4, PARP12, EPHB1, NMI, GNG2,
WDR11, PITPNA, KIAA0319L, ARHGAP31, SP100, ZNF268, AUTS2, ACSL5, ACADM, TNIK, SACK1H, GMFB, LAMP1, TARDBP, CORO1A, ABR, PAPOLA, RAD50, ISG20, STK39, PARN, TCF7L2, ST3GAL2, CASZ1, EXOC3,
SLC2A6, LMNA, PCF11, ROCK2, API5, ZBED3, SH3BP5, COL9A2, C6orf89, HELLS, SELL, MCM4, SCARB1, ZFP62, RIGI, BRCC3, HPS1, RALGAPA2, OAS2, ZNF626, MFN1, POLR1A, PPP1R9B, EEF2K, PCYT2,
XPO1, PARP4, SLC25A12, TRIM56, PLEK, HNRNPU, SASH3, HERC6, NCBP1, EHBP1, ERCC6L2, ANKRD33B, GRAMD1B, SLC12A8, CEP104, FRMD6, TP73, ZNF780A, XPO6, EPM2AIP1, TPM3

Down-regulated or lower (1485):
A1BG, ABCB7, ABHD4, ABI1, ABRAXAS1, ABTB1, ACAP1, ACAP2, ACBD3, ACCSL, ACD, ACSL4, ACSM3, ACTG1, ACTN1, ADA, ADCY6, ADCY9, ADGRE5, ADGRG1, ADM, ADPRM, AEN, AFF1, AGBL5,
AGO2, AGRN, AHCY, AHDC1, AIG1, AK3, AKR1B10, AKR1C1, ALDH18A1, ALDH3B1, ALDH6A1, ALG12, ALG3, AMZ2, ANAPC11, ANGPTL6, ANKRA2, ANKRD30BL, ANLN, ANO8, ANP32B, AOC2, APOBEC3B, APOBEC3G, APOL2,
APOO, APP, ARCN1, ARF1, ARF4, ARFGEF2, ARHGAP11A, ARHGAP19, ARHGAP21, ARHGAP33, ARHGAP5, ARHGAP8, ARID3A, ARIH1, ARL5B, ARL6IP1, ARSK, ASAH1, ASB2, ASF1B, ASIC1, ASPM, ASXL2, ATAD1, ATF3,
ATF4, ATG2A, ATG4D, ATL2, ATP13A3, ATP1A4, ATP5MC2, ATP5MJ, ATP5MK, ATP6V0C, ATP6V1A, ATP8B3, ATXN10, ATXN2L, AURKA, AURKAIP1, AURKB, AZIN1, B2M, B3GNT7, B4GALT1, B4GALT3, B4GALT5, BAG4, BAIAP2L1,
BAZ2A, BBC3, BBX, BCAS4, BCHE, BCL2L13, BEAN1, BET1L, BFAR, BIRC5, BIRC7, BLTP3B, BLVRB, BMAL2, BMP2, BNIP1, BORCS5, BPNT2, BRD4, BRD8, BRF2, BRI3BP, BRIP1, BRSK1, BSDC1,
BTBD10, BTG1, BTG2, BTG3, BTN3A1, BTN3A3, BUB1, BUD31, C12orf75, C14orf93, C1QTNF12, C20orf204, C2CD2L, C2orf69, C3orf38, C8orf33, C8orf88, C9orf72, CACNB3, CACNB4, CALU, CAMK2D, CAMK4, CAMLG, CAMSAP1,
CAPN7, CASTOR2, CAV1, CBFB, CBX7, CCDC134, CCDC28A, CCDC34, CCDC85C, CCDC90B, CCL3, CCL3L1, CCL4L2, CCL5, CCNA2, CCNB1, CCNB1IP1, CCNB2, CCND1, CCNF, CCNG1, CCNH, CCNI, CCNI2, CCNK,
CCNL1, CCNT1, CCT4, CCT8, CD200, CD226, CD244, CD274, CD46, CD48, CD52, CD55, CD63, CD69, CD70, CD81, CDC20, CDC25B, CDC25C, CDC34, CDC42SE1, CDC42SE2, CDC50A, CDCA2, CDCA5,
CDCA7L, CDCA8, CDK1, CDK16, CDKL5, CDKN1B, CDKN2AIP, CDKN2D, CDKN3, CDPF1, CDR2, CDT1, CDYL2, CENPA, CENPE, CENPF, CENPH, CENPL, CENPM, CENPN, CENPQ, CENPW, CEP152, CEP20, CEP44,
CEP57, CEP85L, CERCAM, CERT1, CETP, CFAP45, CGRRF1, CHCHD2, CHPT1, CIRSR, CKAP2, CKAP2L, CKAP5, CKS1B, CKS2, CLDN14, CLDND1, CLEC1B, CLK3, CMC2, CNBP, CNIH1, CNNM2, CNNM3, CNOT6L,
COL7A1, COLEC11, COMTD1, COPB1, COPS2, COPS3, COX7A2L, CPEB4, CR1L, CRACD, CRAT, CREB5, CREBRF, CREBZF, CREG1, CRELD1, CRIM1, CRTAP, CRY1, CS, CSDE1, CSGALNACT2, CSNK2A2, CSNK2A3, CSRNP1,
CTAGE15, CTBS, CTC1, CTNNAL1, CUL7, CXCL16, CXorf38, CYP4F3, CYRIA, CYTH3, CYTIP, DACT1, DAD1, DBF4, DCBLD1, DCK, DCT, DCTN4, DDB2, DDI2, DDIT3, DDO, DDX10, DDX3X, DDX47,
DDX50, DDX54, DDX56, DEDD2, DENND11, DENND6B, DEPDC1, DEPDC1B, DGKI, DHDDS, DHPS, DHRS3, DHRS7, DHRSX, DHTKD1, DIAPH3, DIS3, DLGAP5, DLST, DMAC2, DNAJB2, DNAJB4, DNAJB5, DNAJB9, DNAJC1,
DNAJC25-GNG10, DNAJC3, DNASE1L1, DOCK6, DOT1L, DRAM2, DTL, DUSP12, DUSP2, DUSP4, DUSP8, DYM, E2F7, EAF1, EBPL, ECT2, EDIL3, EDNRB, EEIG1, EEIG2, EGFL6, EGFL7, EGR1, EGR2, EGR3,
EI24, EIF1, EIF1B, EIF2A, EIF2S2, EIF2S3, EIF2S3B, EIF3E, EIF3F, EIF4A1, EIF4A2, EIF4B, EIF4EBP1, EIF4H, ELOA, ELOVL5, ELP5, EMC7, EMC9, ENDOD1, ENO2, ENPP4, ENTHD1, ENTREP3, EOMES,
EPAS1, ERCC5, ERI2, ERICH6, ERLEC1, ERMP1, ERP44, ESYT2, ETF1, ETHE1, ETV3, ETV5, EVI2A, EVI2B, EXT2, F11R, F2R, FAM107B, FAM110A, FAM111A, FAM131A, FAM168B, FAM174B, FAM53C, FAM91A1,
FANCB, FBXO22, FBXO31, FBXO33, FBXO34, FBXO45, FBXO5, FBXW11, FCRL5, FDXR, FGD6, FGFR1, FHIP2A, FKBP10, FKBP14, FLII, FNIP1, FOSB, FOSL2, FOXK1, FOXM1, FOXN2, FSTL5, FTH1, FXR1,
FYB2, FYCO1, FYTTD1, FZD5, G3BP2, GAA, GAB2, GABARAPL2, GAD1, GADD45A, GALNT2, GAN, GANAB, GAS2L3, GAS6, GATAD1, GBP2, GCHFR, GCNT3, GCSAM, GDF15, GDI2, GEMIN8, GFER, GGCT,
GGCX, GGH, GGT1, GHITM, GID4, GINM1, GJD3, GKAP1, GLE1, GLS2, GM2A, GMEB2, GMNN, GMPS, GNA13, GNAI3, GNB2, GNPDA1, GOLGA2, GOLGA3, GOLIM4, GOLT1B, GPAT3, GPATCH2L, GPC1,
GPR107, GPR173, GPR19, GPR3, GPRC5C, GPSM2, GPX1, GRK2, GRK5, GRK6, GSTM3, GTF2A1, GTF2IRD1, GTPBP1, GTSE1, GUK1, GUSB, H1-2, H1-3, H1-4, H2AC11, H2AC4, H2AC7, H2AX, H2AZ1,
H2BC11, H2BC15, H2BC4, H3C7, H4C15, HABP4, HACL2, HADH, HAGH, HASPIN, HAUS4, HAVCR2, HAX1, HBE1, HBP1, HDAC5, HDGF, HDGFL1, HDIP1, HDLBP, HECA, HECTD1, HEG1, HERPUD1, HERPUD2,
HES2, HEXB, HEY1, HIVEP2, HJURP, HLA-A, HLA-B, HLA-C, HLA-DOA, HLA-DPA1, HLA-DQA1, HLA-DQB2, HLA-DRB4, HLA-E, HLA-F, HMCES, HMGB2, HMGCR, HMGN1, HMGXB4, HMMR, HNRNPA1, HNRNPC, HNRNPF, HOMER2,
HPCAL1, HPSE, HS3ST6, HSCB, HSD17B11, HSF1, HSF2, HSP90B1, HSPA13, HSPA1B, HSPA5, HSPA6, HSPD1, HSPG2, IAH1, ICAM5, IDH2, IDI1, IFI30, IFRD1, IGFBP4, IGHMBP2, IL10RB, IL1A, IL23A,
IL32, ILRUN, IMPDH2, INAFM2, INAVA, INCENP, INKA2, INPP5A, INPPL1, INSR, IPO5, IPO7, IQGAP3, IRAK2, IRS2, ITGA4, ITGAX, ITGB1, ITGB2, ITGB5, ITM2A, ITPRID2, ITSN2, IVNS1ABP, JCHAIN,
JMY, JSRP1, JUN, JUND, KANSL2, KANSL3, KASH5, KBTBD2, KCMF1, KCNC4, KCNE2, KCNH8, KCNJ3, KCNK1, KCTD13, KCTD9, KDELR1, KDELR2, KDM6A, KIAA0586, KIAA1191, KIAA1958, KICS2, KIF11, KIF14,
KIF18A, KIF18B, KIF20A, KIF20B, KIF21B, KIF22, KIF23, KIF2C, KIF3A, KIF4A, KIF5B, KIFC1, KLF11, KLF15, KLF6, KLF9, KLHDC2, KLHL15, KLHL21, KLHL24, KLHL28, KLHL36, KLHL8, KLK1, KMT2B,
KMT5C, KNSTRN, KPNA2, KRABD3, KRT17, KRT18, KRT8, KRT86, KRTAP16-1, KRTAP17-1, KTI12, KYAT3, LAMB3, LAMC1, LAMP2, LAMP5, LAMTOR5, LAPTM4A, LARP1B, LCN9, LDAF1, LDHB, LEPROT, LETM2, LETMD1,
LGALS1, LGALS3, LGALS9C, LGALSL, LIAS, LIF, LILRB4, LIMS1, LIN54, LITAF, LMAN1, LMO4, LONP1, LONRF1, LPIN1, LRATD2, LRFN1, LRPAP1, LRRC23, LRRC75B, LRRTM4, LTA4H, LTAP1, LUZP4, LY6D,
LY9, LYN, LYPLA1, LZTS3, MAD2L1, MAFF, MAFG, MAFK, MAGEH1, MALRD1, MAN1A1, MAN2A2, MAN2B1, MANBA, MAP1B, MAP2K1, MAP2K3, MAP2K7, MAP3K20, MAP3K3, MAP7D2, MAPK6, MAPK8IP3, MAPKAPK2, MARCHF6,
MARCHF9, MARK4, MAST3, MBIP, MCTP2, MDFIC, MDM2, MED12L, MED8, MEGF9, MESP1, METAP1, METTL16, METTL9, MEX3B, MEX3C, MFHAS1, MGAT4A, MGAT4B, MICA, MICB, MID1IP1, MIDN, MIGA1, MKI67,
MKRN1, MKRN2, MLST8, MLXIPL, MMADHC, MND1, MNT, MOB2, MORF4L2, MOSPD1, MROH6, MRPL10, MRPL37, MRPL39, MRPL43, MRPL44, MRPL51, MRPL53, MRPS24, MRPS26, MRPS34, MSH5, MSL1, MSL3, MSR1,
MSX1, MT2A, MTA1, MTCL2, MTHFD2, MTMR2, MTPN, MXD1, MXI1, MYBPC2, MYC, MYG1, MYNN, MZT1, MZT2B, N4BP2L1, NAAA, NAB1, NAB2, NAMPT, NAT8, NATD1, NBAS, NBPF15, NCAPD2,
NCAPG, NCAPH, NCK1, NCOA7, NCOR2, NDC1, NDC80, NDE1, NDEL1, NDUFAB1, NECTIN2, NECTIN4, NEDD4L, NEK2, NELFA, NEMP1, NEURL1B, NEUROG2, NFATC1, NFATC4, NFE2L2, NFKBID, NFKBIZ, NINJ1, NIPSNAP1,
NKD2, NLRP4, NMD3, NME2, NNT, NOA1, NOAZFP, NOB1, NOTCH1, NPC2, NPM1, NPM3, NPR1, NPR2, NR1D1, NR4A1, NR4A2, NRCAM, NRM, NRROS, NSD2, NSD3, NSMF, NTS, NUCB2,
NUDCD1, NUDT15, NUDT19, NUDT4, NUF2, NUFIP2, NUMB, NUP58, NUS1, NUSAP1, NXPH1, NXT1, OLA1, OPTN, OR51B5, OSBP, OSER1, OSGIN2, OSTC, OTUD1, OXR1, P2RX4, P3H4, P4HA1, P4HB,
PAPOLG, PARD3, PARD6A, PARP6, PATJ, PBK, PBXIP1, PCBD1, PCBP2, PCBP4, PCCB, PCDHGA5, PCGF1, PCGF5, PCIF1, PCLAF, PCNP, PCYOX1, PDCD1, PDCD10, PDLIM1, PDP2, PDRG1, PDXDC1, PDZD8,
PELI2, PELO, PER1, PERP, PET117, PEX2, PEX5, PGF, PHF1, PHF10, PHF13, PHF20, PHF3, PHF5A, PHLDB3, PHLPP1, PHPT1, PI4K2A, PIF1, PIGR, PIGU, PIK3IP1, PIM2, PIM3, PIMREG,
PITHD1, PITPNM1, PJA2, PKNOX2, PKP4, PLA1A, PLA2G2D, PLAU, PLCH2, PLEKHB2, PLEKHH2, PLK1, PLK2, PLK3, PLOD2, PLP2, PLPP3, PLPP5, PLS3, PLXNB2, PM20D1, PMAIP1, PMM1, PMPCB, PNPLA2,
PNRC1, POC1A, POC1B, POFUT2, POLD4, POLGARF, POLH, POLK, POLL, POLR1D, POLR1E, POLR2A, POLR2C, POLR3D, POMZP3, PPA1, PPM1A, PPM1D, PPP1CC, PPP1R15A, PPP1R15B, PPP1R18, PPP2R2A, PPP2R3B, PPP2R5B,
PPP2R5C, PPP2R5D, PPP3CC, PPTC7, PRC1, PRCP, PRDX4, PRELP, PRIM1, PRKAB1, PRKAB2, PRKCSH, PRKCZ, PRKD2, PRKX, PRPF3, PRPF38B, PRPS2, PRPSAP2, PRR11, PRRC1, PSMB5, PSMG2, PSRC1, PTAR1,
PTBP3, PTMA, PTP4A3, PTPN22, PTPN6, PTPN7, PTPRCAP, PTS, PTTG1, PTX3, PUSL1, PVR, PXDN, PYCR1, QPCTL, QPRT, QSER1, RAB11FIP1, RAB24, RAB27A, RAB30, RAB33B, RAB40B, RAB6A, RAB9A,
RABGGTB, RAC2, RACGAP1, RAD18, RAD21, RALGDS, RALGPS2, RANBP9, RANGAP1, RAP1B, RAPGEF5, RASGRP2, RASSF6, RBIS, RBM15, RBM18, RBM27, RBM33, RBM7, RBMX, RBPMS, RCBTB1, RCCD1, REEP2, REL,
RELA, REPIN1, REPS1, RERE, REXO5, RFC3, RFX7, RGS1, RGS10, RGS3, RHOA, RHOB, RHOBTB3, RHOC, RHOG, RHOV, RHPN2, RICTOR, RINL, RIPK2, RIPOR1, RMDN3, RNASEH2A, RND3, RNF103,
RNF103-CHMP3, RNF11, RNF169, RNF26, RNF38, RNF7, RPL17-C18orf32, RPL37A, RPL5, RPL8, RPL9, RPLP0, RPLP1, RPN1, RPP21, RPS12, RPS18, RPS19, RPS2, RPS21, RPS23, RPS3, RPS3A, RPSA, RRAGD,
RRM1, RRM2, RRM2B, RSL24D1, RTCA, RTN3, RUMY1, RUMY2, RUMY3, RUMY4, RUSF1, RWDD1, SACK1D, SAMD4B, SAMD8, SAMSN1, SAPCD2, SARAF, SASH1, SAT2, SBDS, SBNO1, SCAPER, SCD, SCMH1,
SCOC, SCYL1, SDC1, SDC2, SDCBP, SDE2, SDHA, SEC13, SEC14L1, SEC24A, SEC24B, SEC24D, SEC31A, SELENOH, SELENOK, SELENOW, SEMA4B, SEMA4G, SEMA7A, SENP5, SEPTIN8, SEPTIN9, SERGEF, SERINC1, SERPINA1,
SERPINB1, SERPINB9, SERTAD3, SESN1, SESTD1, SET, SF3A2, SFSWAP, SFXN1, SGO1, SGO2, SGPP1, SGPP2, SGSH, SH2D1A, SH2D2A, SHANK3, SHB, SHCBP1, SHF, SHMT2, SHOC2, SHROOM1, SIL1, SINHCAF,
SIPA1, SIX4, SKAP1, SLC12A4, SLC15A3, SLC17A5, SLC19A1, SLC25A15, SLC25A25, SLC25A3, SLC25A30, SLC25A5, SLC2A2, SLC2A3, SLC31A1, SLC35A2, SLC38A1, SLC39A10, SLC39A7, SLC3A2, SLC41A1, SLC44A2, SLC4A7, SLC75A1, SLCO4A1,
SLITRK5, SLITRK6, SMC4, SMIM26, SMIM38, SMNDC1, SMTN, SNRK, SNRPA, SNX13, SNX5, SNX9, SOCS4, SOD3, SOS1, SOWAHA, SOX18, SOX4, SPAG4, SPAG5, SPATA2L, SPECC1, SPEF2, SPIN4, SPINT2,
SPIRE1, SPRY1, SPSB3, SPTBN1, SPTY2D1, SQSTM1, SREBF1, SREBF2, SRGAP2, SRGAP2B, SRGAP2C, SRPK2, SRPRA, SSH2, SSR1, SSR4, ST3GAL3, ST3GAL4, ST6GALNAC4, STAG2, STARD4, STARD9, STAT5B, STIL, STIM1,
STK11, STK16, STK17B, STK24, STK32B, STK32C, STN1, STOM, STX12, STX1B, SUCLG2, SUCO, SUGP2, SULT1B1, SUMF2, SUN1, SUN2, SUSD3, SWAP70, SYNGR3, TACC3, TACR1, TAF1D, TAPT1, TAX1BP3,
TBC1D1, TBC1D15, TBC1D23, TBC1D31, TBCA, TBL2, TCEA1, TCP11L1, TDO2, TENT4A, TEP1, TESK1, TESK2, TET2, TEX19, TFE3, TFRC, TGDS, THAP12, THAP3, THAP4, TICRR, TIMM9, TIMP1, TIPARP,
TIPE1, TKT, TM2D3, TM7SF3, TMBIM1, TMCC1, TMED3, TMED4, TMED7, TMED8, TMED9, TMEM120A, TMEM167B, TMEM181, TMEM183A, TMEM192, TMEM208, TMEM242, TMEM256, TMEM258, TMEM263, TMEM38B, TMEM42, TMEM59, TMEM60,
TMEM8B, TMEM9, TMF1, TMSB4X, TMX4, TNF, TNFRSF10B, TNFRSF10D, TNFRSF13B, TNFRSF13C, TNFRSF14, TNFSF4, TNFSF9, TNKS2, TNPO2, TNXB, TOB1, TOM1L1, TOMM20, TOMM7, TOMM70, TOP2A, TP53INP1, TPST1, TPX2,
TRAF4, TRAP1, TREM1, TRIAP1, TRIB1, TRIM11, TRIM23, TRIM29, TRIQK, TRMT112, TROAP, TRPS1, TSC22D3, TSPAN11, TSPAN12, TSPAN14, TSPO, TTBK2, TTC3, TTC32, TTK, TTYH2, TUBA1B, TUBA1C, TUFT1,
TVP23B, TXNDC12, TXNIP, TXNL1, TXNL4B, TYRO3, UAP1, UAP1L1, UBA2, UBALD2, UBAP1, UBE2B, UBE2C, UBE2D2, UBE2H, UBE2M, UBE2R2, UBE2S, UBL4A, UBQLN2, UBTD1, UBXN6, UFSP2, UHRF2, UIMC1,
ULK1, UNC119B, UNC13D, UQCRFS1, URM1, USH1G, USP1, USP12, USP30, VAT1, VDAC2, VEGFB, VIRMA, VSIG2, WASF2, WBP11, WBP2, WDFY1, WDR20, WDR45B, WEE1, WNT11, WNT16, WNT4, WSB2,
XPC, YARS2, YBX1, YEATS4, YIF1A, YIPF2, YIPF5, YRDC, YTHDF1, ZBED6, ZBTB11, ZBTB18, ZBTB2, ZC3H15, ZC3H3, ZC3HAV1, ZCCHC2, ZCCHC7, ZCRB1, ZDHHC9, ZEB1, ZFAND5, ZFP36, ZFP36L1, ZFYVE1,
ZFYVE27, ZGRF1, ZHX1-C8orf76, ZKSCAN1, ZMAT3, ZMIZ1, ZMYM1, ZNF146, ZNF277, ZNF282, ZNF316, ZNF331, ZNF385C, ZNF410, ZNF460, ZNF516, ZNF524, ZNF550, ZNF561, ZNF574, ZNF586, ZNF639, ZNF672, ZNF697, ZNF710,
ZNF726, ZNF764, ZNF805, ZNF821, ZNF850, ZNHIT3, ZRANB1, ZSCAN12, ZSCAN18, ZYX
